Organism: Homo sapiens
Source: Enrichr library Gene Perturbations from GEO
Set type: genes differentially expressed after knockdown, knockout, mutation or overexpression of the named gene
Resource: http://www.ncbi.nlm.nih.gov/geo/

Up-regulated or higher (301):
RPS3A, ECSCR, G0S2, HUWE1, UPP1, SEPTIN2, SMTN, TMED9, LOC645166, CTSL, SEC31A, TMEM158, CYC1, NAE1, IARS1, FOSL1, RNASEK, RPL26, UQCRH, PRDX6, ODC1, AARS1, HRAS, TP53I3, SSR3,
CD99, CCDC167, SERF2, TUBB, ANGPTL4, DAP, CSTF3, ACTN1, GOT2, EEF2, SELENOS, IDI1, MYL12B, NDUFB8, ANAPC11, CSRP1, S100A16, ANXA6, FIBP, RPL22, CDKN1A, GSTO1, LRRC59, ACTG1, RPL13A,
PPP1R15A, PSMD8, MRPL28, ATP5MC3, HSPA5, TMSB10, UQCRC1, H2AJ, FADD, ILF2, ALDH9A1, ECI1, SSR2, PSMB3, AKR1B1, MANF, PDLIM1, NDUFAF2, PDCD6IP, PSMA4, NDUFB9, FAM50A, RPL18AP3, IGFBP7, RPL3,
CYTL1, BOLA2, CXCL8, CYSTM1, EEF1B2, TXNL4A, FDPS, C3, LASP1, RFTN1, CAPN2, EIF3H, MGLL, ATP5PB, PLAT, DYNLRB1, STT3A, TUBB3, SUB1, FIS1, CEP170B, CYFIP1, AP2M1, RPS21, NAGK,
MIR1244-3, MAPK6, RNPEP, TSPO, NAA38, PTBP1, CXCL1, HADHB, POLR2L, FHL2, LGALS1, RBBP7, EIF3CL, HSPB1, HEXB, GARS1, ATP5F1B, IER3, PSMA5, TAGLN2, SAT1, RPL29, RPL36A, RPL12, ILK,
UBE4A, GDF15, GNG10, MYL6, UBL5, COX7A2, MT1H, UQCR10, FLNA, OCIAD2, RPLP0, PODXL, IFI16, DPM1, SSR4, UGCG, DNAJB11, ITGA2, RPS20, CES2, FAU, MORF4, MT1X, TALDO1, MGST2,
PSMD10, SNRPG, NDUFA7, NDUFA13, SUGCT, NDUFAB1, HARS1, ELOVL1, SEC13, FTH1P5, S100A11, PTX3, NAMPT, NDUFA11, SEM1, HEBP1, IGFBP4, GAS5, PSMA6, FKBP1A, SEC61G, NDUFS5, DYNC2I2, TAPBP, EIF6,
DYNLT1, TUBA1A, AKR7A2, HSP90B1, ATP6V1E1, ID3, RAB38, TPT1, RPS11, EPHA2, RPS27L, DUSP14, FTH1, ACTN4, PGM1, CAPZA1, RPL31, C19orf33, CEBPB, PRMT1, MICALL1, CHST14, NOP58, ALDOA, SELENON,
TNFAIP3, BSCL2, B4GALT5, FN3KRP, PRDX5, CTPS1, POLR2H, RHOC, HYOU1, UQCR11, RPS2, GOT1, RPL13, NDUFB4, H2AZ1, CALR, RPL41, MRPS21, ADIRF, RACK1, TTYH3, SLIRP, DIABLO, EIF4EBP1, TIMMDC1,
MT1HL1, SDF4, SPARC, C1orf122, NDRG1, PARP4, KARS1, SIGMAR1, RPS29, ROMO1, GABARAP, UBA1, VDAC1, ISG15, THOC3, CHCHD2, VPS37B, GPX4, NCOA4, MRPL49, PLD3, NCAPG2, ACLY, IARS2, NDUFA12,
CLIC1, RPS18, RAC2, PFKP, SNRPB2, SLC25A3, FSCN1, P4HB, PFN1, PSMB8, RPL10A, RPLP2, FDXR, IL6, ARF4, RAB6A, PSMB1, DYSF, MIF, GPX1, GNAI2, PSMD2, SERPINE2, ATP5MG, HERPUD1,
VPS4B, MSN, HSPG2, MICOS10, PPIB, CSK, JAGN1, BAX, CDK2AP1, HNRNPK, PPCS, TKT, NDUFB10, PTMAP5, APOBEC3B, MT2A, BEX3, SCHIP1, SH3BGRL3, WDR83OS, CDKN2A, C12orf57, ICAM2, PSME2, COX6C,
MT1F

Down-regulated or lower (299):
RNPS1, MT-ND3, DUSP23, EIF3L, ST13, MRFAP1, C19orf48P, CCN2, FBN1, LDHB, TRAM1, SUPT16H, RPS17, SLC25A5, PKD1P1, PSAP, SOD1, FAT1, SLC25A6, CALM2, TXNRD1, MRPS24, SNRPB, AP2S1, HMGN3,
RAN, CCT2, RPL36AL, TOP2A, FEN1, SERTAD1, TXNIP, CD82, PSMC2, IGFBP2, RPL32, OLA1, PCBP1, SF3B6, LMNB1, HACD3, ZWINT, RPL30, RPL35, KIF5B, SSB, PRKAR1A, SETP4, SNRPF, APLP2,
SLC38A2, VOPP1, SF3B4, RPL23, BANF1, HMGN1, MCM2, SNX7, PTTG1IP, UBA2, ATP5F1E, YWHAZ, PPP4R1, RPL28, YWHAE, DYNC1I2, PTMA, TUBA1C, IQGAP1, DCAF6, RPS5, LAMC1, TUBB6, PTP4A2, HSPH1,
TRIM22, NDUFC2, NUCLEOLIN, HSPA1B, EI24, HSP90AA1, MLF2, NDUFV2, SNRNP25, HAT1, SRSF9, IFIT1, TCERG1, SPOCK1, RPL8, DNAJA1, ANP32B, ANXA1, NDUFS3, RAB13, NBPF14, DDX47, MAPRE1, NCAPD3, CCT4,
H2AZ2, KCTD12, LARP1, CS, ATP6AP1, NBPF10, RPLP0P6, AXL, DEK, BASP1, RPL18, MT-CO1, EIF4B, IFITM2, RPS14P3, DNAJB1, TNFRSF10D, GBE1, FKBP5, LAMP1, IPO7, THBS1, SERINC1, PSMD14, ZDHHC7,
COXFA4, PPP1CC, HSPA8, RRM1, H3-3B, TIMP2, AJUBA, STAU1, COX8A, CSNK2B, RAI14, HNRNPR, PNRC2, DKK1, RPL24, GTF3C6, RPL5, SNHG16, FBN2, NACA, CSDE1, ALCAM, RPL7A, GADD45A, ANXA2P2,
ATP1B3, EIF5, PEA15, COL4A2, CMC2, PPP2CB, TNFRSF12A, RAP1A, MTCH1, YWHAQ, RPS13, EEF1G, DAG1, FYTTD1, COPS3, HSBP1, POLR2J, NBPF11, LDHA, MT-ND4, TCEAL4, VKORC1, PPP1R18, UBB, CAPNS1,
SYPL1, MT-ATP6, UBC, SUMO2, INPP1, PHF13, CCNG1, MAP2K1, GMNN, HSP90AB1, KPNB1, NBPF15, NPTN, SRP68, MDK, SNHG6, HNRNPA1, ISCU, PSMB4, RPL39, B2M, CYTOR, CD63, HSPA1A, UBA52,
HLA-C, TMEM59, APEX1, RPL11, PCLAF, SET, MYO1C, HNRNPC, XRCC6, IFITM3, EIF4G2, HMGB1, DDOST, FN1, RPL15, SLC25A46, ATP6V0D1, ATXN10, BTG3, CCT5, CAV1, USP1, MT-ND2, SRP9, YBX3,
HMGB2, SRRM1, TMA7, CCN1, ELOF1, DANCR, NBPF9, EIF1, BZW1, CDH10, TRIM28, RTN4, CDC50A, REEP5, RAB10, PHB2, ERH, DENND6A, ZMPSTE24, QARS, UQCRB, PABPC4, LSM7, ARPC1A, FUCA2,
SLBP, COL8A1, CCNB1IP1, MATR3, OAZ1, NAXE, TRMT5, EPS8, GRN, PDGFC, RPL22L1, EIF4A2, RPL34, TIMP1, GDI2, TMX1, SSRP1, PIGY, PCNA, ADAM9, YPEL5, NDUFA1, RTRAF, WAC, RHOA,
PTGES3, YWHAB, DHFR, TRIP12, PLK2, HMGN2, TMEM123, NDUFB11, NSA2, ADAM15, PGRMC1, SNAPIN, UBE2E3, FTL, RPS15, PTP4A1, MT-CO2, TOP1, NEK7, CTSA, ANLN, RPL13AP6, RBM39, COX6A1

Gene set: OLR1 OE human GSE13139 sample 462
Study: GSE13139
